Organism: Homo sapiens
Source: Enrichr library LINCS L1000 Chem Pert
Set type: genes differentially expressed after treatment with a drug or compound
Resource: https://clue.io/

Up-regulated or higher (12):
- ALG8 (ALG8 alpha-1,3-glucosyltransferase)
- ATXN2L (ataxin 2 like)
- TBC1D1 (TBC1 domain family member 1)
- CTNNA1 (catenin alpha 1)
- ADCY2 (adenylate cyclase 2)
- CBLL1 (Cbl proto-oncogene like 1)
- PPP4C (protein phosphatase 4 catalytic subunit)
- GMFB (glia maturation factor beta)
- FZD1 (frizzled class receptor 1)
- CREB1 (cAMP responsive element binding protein 1)
- ASMT (acetylserotonin O-methyltransferase)
- ARHGAP25 (Rho GTPase activating protein 25)

Down-regulated or lower (15):
B3GALT4, CCDC85C, CDHR5, CDK10, DCLK1, ECEL1, EWSR1, HAUS7, IL6ST, KAT7, KHDRBS3, MAGOHB, NARS1, PRY, XK

Gene list: CPD001 MCF7 6H-mifepristone-10.0
